Ibrutinib2
Homo sapiens, Enrichr library Proteomics Drug Atlas 2023

Set type: proteins whose abundance changes after treatment with a compound
Resource: https://www.nature.com/articles/s41587-022-01539-0

Up-regulated or higher (146):
- ABHD4 (abhydrolase domain containing 4, N-acyl phospholipase B)
- ABLIM3 (actin binding LIM protein family member 3)
- ACSS2 (acyl-CoA synthetase short chain family member 2)
- ADAM19 (ADAM metallopeptidase domain 19)
- AEN (apoptosis enhancing nuclease)
- ALAS1 (5'-aminolevulinate synthase 1)
- ANTXR2 (ANTXR cell adhesion molecule 2)
- APOB (apolipoprotein B)
- B4GALT4 (beta-1,4-galactosyltransferase 4)
- B4GAT1 (beta-1,4-glucuronyltransferase 1)
- BCAR3 (BCAR3 adaptor protein, NSP family member)
- BCORL1 (BCL6 corepressor like 1)
- BHLHA15 (basic helix-loop-helix family member a15)
- BLOC1S2 (biogenesis of lysosomal organelles complex 1 subunit 2)
- BMPR1B (bone morphogenetic protein receptor type 1B)
- CALCOCO1 (calcium binding and coiled-coil domain 1)
- CBR3 (carbonyl reductase 3)
- CCDC158 (coiled-coil domain containing 158)
- CCDC66 (coiled-coil domain containing 66)
- CD63 (CD63 molecule)
- CDCP1 (CUB domain containing protein 1)
- CENPE (centromere protein E)
- CIB1 (calcium and integrin binding 1)
- CLK4 (CDC like kinase 4)
- CORO2B (coronin 2B)
- CPEB2 (cytoplasmic polyadenylation element binding protein 2)
- CSGALNACT2 (chondroitin sulfate N-acetylgalactosaminyltransferase 2)
- CTSL (cathepsin L)
- CYP4F11 (cytochrome P450 family 4 subfamily F member 11)
- CYP51A1 (cytochrome P450 family 51 subfamily A member 1)
- DES (desmin)
- DNAJB14 (DnaJ heat shock protein family (Hsp40) member B14)
- DUSP4 (dual specificity phosphatase 4)
- DUSP5 (dual specificity phosphatase 5)
- DUSP6 (dual specificity phosphatase 6)
- ECHDC3 (enoyl-CoA hydratase domain containing 3)
- EGR1 (early growth response 1)
- ERH (ERH mRNA splicing and mitosis factor)
- ETV5 (ETS variant transcription factor 5)
- F5 (coagulation factor V)
- FAM20C (FAM20C golgi associated secretory pathway kinase)
- FDFT1 (farnesyl-diphosphate farnesyltransferase 1)
- FN1 (fibronectin 1)
- FOSB (FosB proto-oncogene, AP-1 transcription factor subunit)
- FRMD6 (FERM domain containing 6)
- FTH1 (ferritin heavy chain 1)
- FTL (ferritin light chain)
- GCH1 (GTP cyclohydrolase 1)
- GCLC (glutamate-cysteine ligase catalytic subunit)
- GCLM (glutamate-cysteine ligase modifier subunit)
- GLRX (glutaredoxin)
- HBA1 (hemoglobin subunit alpha 1)
- HMGCS1 (3-hydroxy-3-methylglutaryl-CoA synthase 1)
- HMOX1 (heme oxygenase 1)
- HNRNPU (heterogeneous nuclear ribonucleoprotein U)
- HUS1 (HUS1 checkpoint clamp component)
- IDI1 (isopentenyl-diphosphate delta isomerase 1)
- IFI35 (interferon induced protein 35)
- IFRD1 (interferon related developmental regulator 1)
- IL27RA (interleukin 27 receptor subunit alpha)
- JAG1 (jagged canonical Notch ligand 1)
- JAK2 (Janus kinase 2)
- JUNB (JunB proto-oncogene, AP-1 transcription factor subunit)
- LAPTM4A (lysosomal protein transmembrane 4 alpha)
- LDLR (low density lipoprotein receptor)
- LTBR (lymphotoxin beta receptor)
- LYSMD3 (LysM domain containing 3)
- MAP3K1 (mitogen-activated protein kinase kinase kinase 1)
- MCL1 (MCL1 apoptosis regulator, BCL2 family member)
- MED19 (mediator complex subunit 19)
- MLF1 (myeloid leukemia factor 1)
- MSMO1 (methylsterol monooxygenase 1)
- MTF1 (metal regulatory transcription factor 1)
- MYNN (myoneurin)
- MYRF (myelin regulatory factor)
- NAB2 (NGFI-A binding protein 2)
- NABP1 (nucleic acid binding protein 1)
- NAT9 (N-acetyltransferase 9)
- NAV2 (neuron navigator 2)
- NAV3 (neuron navigator 3)
- NDFIP1 (Nedd4 family interacting protein 1)
- NDFIP2 (Nedd4 family interacting protein 2)
- NEMP1 (nuclear envelope integral membrane protein 1)
- NKIRAS1 (NFKB inhibitor interacting Ras like 1)
- NPC1 (NPC intracellular cholesterol transporter 1)
- NR1D2 (nuclear receptor subfamily 1 group D member 2)
- NRP1 (neuropilin 1)
- ODC1 (ornithine decarboxylase 1)
- ORC1 (origin recognition complex subunit 1)
- PANK3 (pantothenate kinase 3)
- PDE4DIP (phosphodiesterase 4D interacting protein)
- PHLDA2 (pleckstrin homology like domain family A member 2)
- PIP (prolactin induced protein)
- PLAUR (plasminogen activator, urokinase receptor)
- POLR2M (RNA polymerase II subunit M)
- PRICKLE3 (prickle planar cell polarity protein 3)
- PXN (paxillin)
- RESF1 (retroelement silencing factor 1)
- RNF13 (ring finger protein 13)
- RNF19A (ring finger protein 19A, RBR E3 ubiquitin protein ligase)
- RNF6 (ring finger protein 6)
- S100A14 (S100 calcium binding protein A14)
- SARAF (store-operated calcium entry associated regulatory factor)
- SBNO2 (strawberry notch homolog 2)
- SDCBP (syndecan binding protein)
- SERPINB8 (serpin family B member 8)
- SERPINE1 (serpin family E member 1)
- SLC6A8 (solute carrier family 6 member 8)
- SMOX (spermine oxidase)
- SMTN (smoothelin)
- SPDL1 (spindle apparatus coiled-coil protein 1)
- SPEG (striated muscle enriched protein kinase)
- SPRY4 (sprouty RTK signaling antagonist 4)
- SQLE (squalene epoxidase)
- SQSTM1 (sequestosome 1)
- SRXN1 (sulfiredoxin 1)
- STK35 (serine/threonine kinase 35)
- TGFB1 (transforming growth factor beta 1)
- TIMP1 (TIMP metallopeptidase inhibitor 1)
- TMEM185B (transmembrane protein 185B)
- TMEM200A (transmembrane protein 200A)
- TMEM98 (transmembrane protein 98)
- TMSB10 (thymosin beta 10)
- TNFRSF10B (TNF receptor superfamily member 10b)
- TNFRSF10D (TNF receptor superfamily member 10d)
- TNFSF9 (TNF superfamily member 9)
- TNK2 (tyrosine kinase non receptor 2)
- TNS2 (tensin 2)
- TRIM15 (tripartite motif containing 15)
- TRIM62 (tripartite motif containing 62)
- TSPAN3 (tetraspanin 3)
- TSPYL2 (TSPY like 2)
- TTYH2 (tweety family member 2)
- UGDH (UDP-glucose 6-dehydrogenase)
- UHMK1 (U2AF homology motif kinase 1)
- UNC80 (unc-80 subunit of NALCN channel complex)
- UPP1 (uridine phosphorylase 1)
- WSB1 (WD repeat and SOCS box containing 1)
- WSB2 (WD repeat and SOCS box containing 2)
- ZFP36L1 (ZFP36 like 1 zinc finger CCCH-type)
- ZNF275 (zinc finger protein 275)
- ZNF444 (zinc finger protein 444)
- ZNF445 (zinc finger protein 445)
- ZNF639 (zinc finger protein 639)
- ZRANB1 (zinc finger RANBP2-type containing 1)
- ZUP1 (zinc finger containing ubiquitin peptidase 1)

Down-regulated or lower (145):
ACAD10, ACSM3, ACTBL2, ADGRF1, ALDH1A1, ALDH1A2, ALDH1A3, ALDH3B1, ALG3, ALS2CL, AMACR, AMPD3, ANXA3, AOC1, APOBEC3B, ARG2, ASIC1, ATP23, B2M, BCAM, BCKDHA, BRD10, CACNA2D2, CAV1, CCDC110,
CCDC9, CCT6B, CDK10, CDK6, CEMIP, CHRD, COL12A1, COX7A2, CPA4, CPOX, CTNNAL1, CYB5B, DALRD3, DHRS3, EFCAB14, ELF3, ENDOG, EPB41L1, F3, FANCD2, FGF2, FGFBP1, FRAS1, FZD2, GABPB2,
GALNT5, GDA, GLI2, GMNN, GNAZ, GREB1L, HINFP, HMGCR, HOXB8, HOXB9, HRAS, IGFBP6, INPP4B, IRX4, ITGB8, IVNS1ABP, JMJD8, JUN, KANK3, KLF3, LAMA1, LMF2, LRP11, LTBP3, MBNL2,
MDP1, MISP, MKS1, MRPL33, MSLN, MTUS1, NADK, NCBP2AS2, NFE2L3, NIPSNAP3A, NR3C1, NTHL1, OGFOD3, OSCP1, PDP1, PIEZO1, PITX1, PLIN2, PPP1R2, PROSER2, PRXL2B, PRXL2C, PUSL1, RBKS, RBMS2,
RCE1, RHOD, RIOX1, RNF141, RTL8C, SAMD4A, SDC1, SDC4, SDHAF3, SEMA3C, SEMA7A, SET, SIRT3, SLC16A7, SLC22A5, SLC23A2, SLC26A2, SLC61A1, SLC6A6, SMAD3, SORL1, SOX4, STEAP3, STK39, SUSD2,
SZT2, TCP11L1, TEP1, TIMM17B, TINAGL1, TLL2, TNS3, TUFT1, ULK1, UNC13D, VSIR, WNT16, WWC1, ZBTB14, ZBTB44, ZBTB45, ZNF385B, ZNF395, ZNF551, ZNF597
